A549 A-366 10UM 24H
Homo sapiens, Enrichr library Sciplex Drug Perturbation Signatures 2025

Set type: genes differentially expressed after treatment with a drug or compound
Resource: https://jaspar.elixir.no/

Up-regulated or higher (500):
AAK1, AATF, ABCC2, ABHD2, ABTB3, ACACA, ACLY, ACOT13, ACTN4, ACVR1, AHCTF1, AHNAK2, AKAP6, AKR1B1, AKR1B10, AKR1C1, AKR1C2, AKR1C3, ALCAM, ALDH18A1, ALDH3A1, ALDH7A1, ANKFY1, ANKLE2, ANKRD17,
ANKRD28, ANO10, ANXA1, ANXA2, AP1S3, AP2S1, AP3B1, APMAP, APRT, APTX, AREG, ARHGAP35, ARHGAP42, ARPC2, ASCC1, ATAD2, ATP11C, ATRN, ATRX, ATXN1, AVPI1, B4GALT1, BAIAP2L1, BASP1, BAZ1B,
BAZ2A, BCAS3, BICD1, BICDL1, BMPR2, BRD7, BRI3BP, BSG, BUB1, C1D, CALM1, CALR, CALU, CAMK2D, CAMSAP2, CAPNS1, CASK, CCM2, CCNJL, CCT3, CCT7, CD151, CDH17, CDK17, CDK6,
CEACAM6, CELF1, CENPB, CENPK, CEP112, CFDP1, CGGBP1, CHD8, CHD9, CHML, CHORDC1, CHST11, CKAP4, CLDN2, CLEC16A, CLPTM1, CLTC, CLU, CNOT1, CNOT11, CNTN1, COL26A1, COL5A2, COPB1, CORO1C,
CPNE4, CPNE8, CRK, CRTAP, CRTC1, CST1, CTSD, CUEDC1, CXXC1, CYB5B, CYP4F3, DCPS, DDX46, DDX5, DHDDS, DIAPH1, DIPK1A, DKK1, DMTF1, DNA2, DNAJC6, DNAJC7, DNASE2, DNM2, DOCK10,
DSG2, DSPP, DST, DTX2, DUSP5, E2F3, ECT2, EEF1A1, EHD2, EIF2B3, EIF3H, EIF4B, EIF4G1, EIF4G3, ELL2, ELOVL6, EMC10, EMP2, ENO1, ENOX2, EPC2, EPHX1, EPN1, EPN2, EPRS1,
EPS15L1, ERCC6L2, ERGIC2, ERRFI1, ETS2, EVI5, EXOC4, FADS2, FAF1, FAM107B, FAM135A, FAM13B, FAM177A1, FANCA, FAT1, FBXW11, FCGBP, FCHSD2, FGD4, FIGN, FMN1, FN1, FNBP1L, FOXK1, FTH1,
FTL, GAB2, GABRB3, GAPDH, GCLM, GDE1, GHITM, GJD3, GLG1, GMEB1, GNAI3, GNPDA1, GOLM1, GPC6, GPHN, GPRC5A, GPX2, GSE1, GSPT1, GTF3C1, H1-10, HADHA, HDGF, HEATR1, HECTD1,
HELLS, HIPK2, HLA-A, HM13, HMOX2, HNRNPA2B1, HNRNPC, HOMER2, HS2ST1, HSP90AA1, HSP90B1, HSPA5, HSPH1, IGF2BP1, IGFBP4, IGSF11, ILF2, IMMP2L, INTS7, ITGAV, ITGB1, ITGB5, ITSN2, KAZN, KCNK3,
KHDRBS1, KIF20B, KIF3C, KLF5, KLHDC4, KMT2A, KMT2C, KNTC1, KPNB1, KRT19, KRT8, KRT81, KYAT1, LAMB1, LDLR, LGR4, LIN28B, LMAN2, LMNB2, LOC112694756, LPP, LRP1B, LTAP1, LY6E, MACROD2,
MAML2, MAP1B, MAP3K9, MAP7, MAPK6, MARCKS, MARK3, MED13, MED27, MFSD12, MGST3, MIPOL1, MKI67, MLEC, MMAB, MOB1A, MPG, MRC2, MRPL13, MRPS9, MRTFA, MTDH, MTFMT, MTHFD1, MTMR2,
MYADM, MYL6, MYO5C, MZT2B, NAA15, NAA35, NAA38, NCKAP1, NDUFS5, NEB, NEDD9, NF1, NFIB, NHERF1, NHSL1, NIPA1, NIPBL, NMT1, NOSTRIN, NR3C1, NRCAM, NT5C3A, NUP153, NUP155, NUP160,
OAZ1, OPN3, OSBP2, OSBPL10, P4HB, PARP1, PAXBP1, PBX3, PCBP3, PCDHB16, PCED1B, PCNX2, PCYOX1, PDAP1, PDIA6, PDK4, PDLIM5, PDXK, PDZD8, PFN1, PHACTR4, PHF21A, PIGL, PKM, PKN2,
PLBD2, PLD5, PLEC, PLP2, PM20D1, PMEPA1, PNKP, POLR1A, PON2, POTEF, PPIB, PPP6R2, PRKCE, PROC, PRR14L, PRRC2C, PSMB7, PTBP1, PTBP3, PTCD3, PTGES2, PTGS2, PTMS, PTP4A1, PTPN12,
PTPN2, PTRH2, RAB8A, RABAC1, RABEPK, RABGAP1L, RABL6, RAD18, RAD23B, RAPGEF1, RBFOX2, RBL1, RBMS2, RHOA, RNASEH1, RNF130, RNF38, RNF41, ROCK1, RPAP3, RPL13A, RPL23A, RPL27, RPL37, RPL37A,
RPL8, RPLP0, RPLP1, RPLP2, RPS2, RPS21, RPS23, RPS27, RPS27A, RPS4X, RPS5, RRBP1, RSRC1, RTN3, RTN4, S100A10, S100A4, S100A6, SBNO1, SCAMP5, SCD, SDAD1, SDC1, SEC13, SEC61A1,
SEMA3C, SET, SETBP1, SETD2, SETX, SEZ6L2, SFT2D2, SFTPA2, SFXN1, SKAP2, SLC2A3, SLC2A6, SLC35E3, SLC38A10, SLC39A1, SLC39A11, SLC3A2, SLC44A1, SLC7A11, SLC7A5, SLC7A7, SLCO2B1, SMARCC2, SMYD3, SNRPA,
SNW1, SNX13, SOS2, SPIDR, SPTBN1, SQLE, SRPK2, SRRM2, STAT6, STIL, STK4, STT3B, SURF4, SZRD1, TANC1, TASP1, TAX1BP1, TEAD4, TERF2, TET1, TGFBR3, TGIF1, TGOLN2, THOC2, TIMELESS,
TKT, TLK1, TM4SF20, TM4SF4, TMBIM6, TMCO1, TMEM101, TMEM33, TMOD3, TMTC2, TMTC3, TNFRSF1A, TNKS2, TNPO3, TOB1, TOR1AIP2, TPI1, TPM4, TRAPPC9, TRPC4AP, TSKU, UBA1, UBA2, UBB, UBE2R2,
UBTF, UGGT1, UNC13A, USP3, USP9X, VCP, VIM, VMP1, VPS35L, VPS53, VPS72, WAPL, WDHD1, WDR62, WWTR1, XPOT, XRCC5, YME1L1, YWHAB, ZBTB38, ZC3HAV1, ZMYND8, ZNF518A, ZNF638, ZSWIM6

Down-regulated or lower (500):
ABCC1, ABCC3, ABCC4, ABL2, ABR, ACER3, ACSL3, ACYP2, ADAM17, ADGRE5, ADGRG6, ADGRL2, AEBP2, AFF4, AGAP1, AGO2, AKAP13, AKT3, ALDH2, ALPK2, AMBRA1, ANAPC16, ANAPC5, ANAPC7, ANGEL2,
ANK3, ANKRD10, ANKRD27, ANKRD44, ANKS3, AOPEP, AP2B1, APLP2, APP, ARFGEF1, ARHGAP26, ARHGAP29, ARHGAP5, ARHGDIA, ARHGEF28, ARID1A, ARL15, ARMC9, ARRB2, ASAP1, ASAP2, ASH1L, ASXL2, ATAD2B, ATP5F1B,
ATP6V1D, ATXN2, AUTS2, AVL9, AXL, BAZ1A, BBX, BICC1, BIRC6, BMPR1B, BNIP2, BRAF, BTRC, C5, CA12, CABLES1, CACNA1D, CACNA2D1, CADM1, CAMK1D, CAMK2G, CAMKMT, CAMTA1, CAND1, CBFA2T2,
CBFB, CCDC57, CCT5, CDC42BPB, CDC42SE2, CDK12, CDK19, CDKAL1, CEP192, CEP95, CHKA, CHPT1, CLASP2, CLIP1, CLMN, CLPB, CLSTN1, CMC2, CMIP, CNNM2, CNTNAP3B, COA1, COG7, COL4A4, COMMD10,
CPSF6, CPSF7, CREB1, CRIM1, CSGALNACT1, CSNK2A2, CTNND1, CUL4A, CUX1, DAPK1, DCAF6, DCBLD1, DCLRE1C, DDX3X, DENND11, DENND1A, DENND5B, DIAPH2, DIS3L2, DLG1, DLGAP3, DLGAP4, DNAH14, DNM1, DOCK5,
DOCK8, DPH6, DPY19L1, ECI1, ECPAS, EFNA5, EGFR, EHBP1, EIF1, EIF2AK1, EIF3A, EIF3K, EIF4A3, EIF5AL1, ELF2, ENAH, ENSA, EPHB4, EPS8, ERLEC1, ERN1, ETFA, ETNK1, EVA1C, EXD3,
EXOC6B, EYA4, FAM222B, FBH1, FBXO17, FER, FGA, FGB, FGD6, FILIP1, FLNB, FMNL2, FNBP1, FNDC3B, FOXP1, GALNT11, GATAD2A, GBE1, GCLC, GIGYF2, GLIS3, GLS2, GMDS, GNG12, GOLPH3,
GOLPH3L, GPATCH8, GPCPD1, GPR39, GRB10, GRID1, GRIN2D, GSR, GULP1, HDGFL3, HECTD4, HGSNAT, HIP1, HNRNPL, HNRNPUL1, HP1BP3, IGFBP3, IMMT, INPP4B, IPO11, IQCB1, IQGAP2, ITFG2, ITGA2, JAK1,
KANSL1, KAT2B, KATNIP, KHDC1, KIF13A, KIF13B, KIF18B, KRT7, KYNU, LARGE1, LARS2, LCLAT1, LETMD1, LIMCH1, LIMS1, LLGL2, LMTK2, LNX1, LONP1, LONP2, LPGAT1, LRIG2, LRMDA, LRPPRC, LRRC23,
LRRC58, LRRK1, LUC7L, LUC7L3, LYN, MACF1, MAGI3, MAP3K20, MAPK8, MATCAP2, MAVS, MCU, MED12, MED13L, MEGF9, METTL15, METTL16, MIGA1, MITF, MKLN1, MLPH, MMS22L, MON2, MORF4L2, MPRIP,
MPZL1, MRPS25, MRPS34, MSI2, MTCH2, MTCL1, MTHFD1L, MTUS1, MUC5AC, MUC5B, MYBBP1A, MYO10, MYO19, MZF1, NAA50, NBAS, NBPF12, NCK1, NCOA2, NCOA3, NDFIP1, NEDD4, NEK9, NFAT5, NFIA,
NKTR, NOL10, NOP58, NPLOC4, NR1D2, NR5A2, NRG1, NRIP1, NRP1, NSD2, NTN4, NUDCD3, NUFIP2, NUP205, NVL, ODR4, OFD1, OPA3, OSBPL1A, OSBPL3, OSBPL9, OTUD4, OXSR1, PAFAH1B2, PALLD,
PAPPA, PAQR5, PARD3B, PCDH9, PCGF6, PCNA, PDE10A, PDE4B, PDE4D, PDE7A, PDE7B, PDE8B, PDK3, PDS5A, PHIP, PI4KA, PIAS1, PIGN, PIK3C2B, PIKFYVE, PITPNA, PLCB1, PLCH1, PLEKHA5, POLK,
PPIP5K2, PPM1H, PPP1R12B, PPP2CB, PPP4R1, PRKCA, PRKDC, PRMT3, PRPSAP1, PSEN1, PSMD14, PSME3IP1, PTGR1, PTK2, PTPRJ, PTPRM, PUM2, PUM3, QKI, QRICH1, RAB1A, RAD54L2, RANBP17, RARRES1, RASA2,
RASSF3, RBFOX3, RBM23, RBM39, RBM47, RBM5, RBM6, RBMS1, RCN1, RCOR1, RECQL, RHOT1, RHPN2, RIN3, RNF19A, RNF213, RNF216, RNF24, RORA, RPH3AL, RPL10A, RPL15, RPL35, RPS11, RPS16,
RREB1, SAMD4B, SCAF8, SEC24B, SEC31A, SERINC3, SERINC5, SERPINE1, SFPQ, SH3D19, SH3KBP1, SH3RF1, SHANK2, SIPA1L3, SLC12A2, SLC22A3, SLC23A1, SLC25A21, SLC30A9, SLC35F3, SLMAP, SMAD2, SMURF1, SND1, SNRNP200,
SNX29, SOCS6, SP3, SPATA6L, SQSTM1, SRC, SRGAP1, SRSF4, SSR3, ST6GAL2, STIM1, STK32B, STX5, STX8, STXBP5, SUCLG2, SUPT6H, SYT17, TACC2, TAF15, TALDO1, TARS3, TASOR, TBC1D22A, TBL1X,
TBX18, TCF12, TCF7L2, TEAD1, TENM3, TENT2, TENT4B, TFPI2, THRAP3, THSD4, THSD7A, TLK2, TM9SF4, TMEM117, TMEM123, TMEM51, TNFAIP8, TNFRSF10B, TNRC6A, TNS3, TOP2A, TP63, TPM2, TRA2A, TRERF1,
TRIO, TRIP12, TTC17, TTC19, TTC28, TTLL10, TUT4, TXNRD1, TYK2, TYW5, UBE2E1, UBE2E2, UBE2I, UBE2K, UBE2O, UBE2Z, UBE3C, UBXN4, UNK, URI1, USP34, USP36, USP8, UTRN, VCAN,
VEZT, VPS13A, VPS13B, VPS13D, VPS8, VSIG10, VTI1A, WDFY1, WDR70, WWC1, WWP2, XRN2, YARS1, YARS2, ZBTB20, ZC3H18, ZCCHC7, ZFAND6, ZMAT4, ZNF106, ZNF124, ZNF609, ZNF644, ZNRF3, ZSWIM7
